Set: Lapatinib ditosylate_C-33 A
Species: Homo sapiens
Database: Harmonizome dataset Tahoe Therapeutics Tahoe 100M Perturbation Atlas
Description: Lapatinib ditosylate perturbation in C-33 A cell line (Tahoe Therapeutics)
Set type: drug perturbation
Association: gene-drug perturbation associations by differential expression of gene following drug perturbation
Measurement: gene expression by RNA-seq

Increased expression (100):
NR4A3, ERBB4, SOX5, ZNF608, KMT2C, UBR5, TOX, GAPDH, DSCAM, NFIA, ZNF292, P4HA1, JMJD1C, ZNF638, COL5A2, SMYD3, RCC1, NBEAL1, JARID2, GBE1, UBR4, UBC, VCL, HELZ, MLLT10,
CTNNA2, RERE, OGA, TBL1X, CABIN1, CCSER1, KMT2E, ERC1, USP34, AUTS2, RBPJ, ANKRD12, ARID2, DYRK1A, UBE3C, SPTAN1, TANC2, PHLPP1, FBXL7, NEBL, TAF15, JUN, MED13L, HNRNPA2B1, CAMTA1,
ATP1B3, DDX3X, SYNE2, YEATS2, PFKFB3, ERO1A, RBM33, ZC3H12B, MSI2, ADAR, RALGAPA1, KDM3A, SPTBN1, NIPBL, RPL37A, TRA2A, ARIH1, PFKFB4, IGF2BP3, RPL13A, IFRD1, HOMER1, EXT1, APLP2, RPS12,
CHD7, SPATS2, LRBA, KDM4B, NFIB, ARID1B, GYS1, RPS3, PCBP2, ARFGEF3, DST, TPT1, PTK2, BRWD1, DNAJC1, EXOC6B, PDE7A, NGLY1, USP9X, BBX, GNAS, KDM2A, FER, PHF21A, KDM4C

Decreased expression (100):
TENM3, NR5A2, HSP90AA1, SLIT2, HSPD1, ITGB1, HSP90AB1, HHIP, ALDH7A1, SOX4, RPS6, EIF5B, MCTP1, SCD, FAT1, PRKDC, PTMA, SOX2, ZFP36L1, PABPC1, HMGA1, TXNRD1, NRG1, ZFP64, KTN1,
PGAP1, EGR1, ACTG1, HSP90B1, CARMIL1, BACH2, RSL1D1, AFG2A, IMMP2L, MAP3K14, EMP1, ANKRD1, CENPF, OSBPL10, EFNA5, SERBP1, DCDC2, RAP1B, LIMS1, RPLP1, HSPA4, MTHFD1L, MYL12B, NEDD4, ESF1,
PDE4D, PFN1, SALL4, SHROOM3, ZNF121, HEATR1, PAICS, RAD51B, WDR43, MYC, CCT6A, EIF4G1, ABCE1, DFFA, CBX3, TMEM123, RBM25, PRICKLE1, KPNB1, TTC28, PYGL, CALD1, DDX10, NPAS3, SLF1,
SLC4A7, CCN2, SRP72, PA2G4, GNL3L, SRPK1, NOC3L, ATP9A, MTAP, CCT2, DNMBP, CMSS1, NAA15, ATXN10, PUM3, UTP20, ADGRG6, TMEM117, PMM2, PDCD11, NOLC1, RPL27A, KPNA4, CPA6, EIF2S3
